Set: MAPKAPK5 knockdown 96h HEPG2
Species: Homo sapiens
Database: Enrichr library L1000 Kinase and GPCR Perturbations
Set type: genes differentially expressed after knockdown, knockout, mutation or overexpression of the named gene
Resource: https://clue.io/

Up-regulated or higher (300):
AANAT, ACRV1, ADAM12, ADAM5, ADRB2, AGAP2, AIRIM, AKAP17A, AKAP5, AMN, ANGEL2, ANKMY1, ANP32CP, APC2, API5, AQR, ARHGAP35, ARSD, ASIC2, ASMTL-AS1, ATG4B, ATP8B3, AVPR2, BAIAP2, BARX1,
BAZ2A, BICRA, BMP10, BTN2A3P, BTNL3, BTRC, C1orf159, C2CD3, CACTIN, CAMK1G, CAMK2B, CAPN11, CARD14, CASR, CBX2, CCDC30, CDH8, CDK13, CEP41, CERNA1, CFAP44, CFAP70, CHAT, CHRNA4, CHRNB4,
CHRNE, CNGB1, CPLANE1, CPLANE2, CPNE6, CREBZF, CRHR1, CROCCP3, CRTC1, CRX, CRYBA4, CUL3, CXCR6, CYP2A7P1, CYP2C19, DCC, DCUN1D2, DGCR8, DHX34, DIDO1, DLGAP1, DLGAP2, DMP1, DMWD, DNAAF8,
DPF3, DPYSL2, DTX3, DUSP21, DYNC2LI1, EEF1AKMT2, EFCAB6, ELL, EPPIN, ERICH1, EXTL3, FAM182B, FCN2, FFAR3, FOXN1, FRMD1, FRS3, FSCN2, FSTL4, GABRG3, GDAP2, GFOD3P, GJA3, GJA8, GLP1R,
GMEB2, GNAT1, GPR135, GPR137, GPR4, GPR50, GPR75, GPX5, GRIK1, GSN-AS1, GSTT4, GTF3C2, GTPBP1, H2BC17, HIF3A, HOXB8, HTR7P1, ICAM5, IDH1, IDUA, IHH, IL36A, INPP5B, IQCB1, IRGC,
KALRN, KCNAB3, KCNB2, KCNMB3, KIR2DS2, KRT19P2, KRT37, L3MBTL1, LFNG, LIM2, LIMS3, LINC01558, LOC100129648, LOC100130741, LOC100506571, LOC100507164, LOC100507619, LPA, LPAL2, LZTS1, MAGEB4, MAGEC3, MAGIX, MAGOH2P, MAP3K10,
MAPK11, MAPK4, MAPK8, MAPK8IP2, MAST1, MAU2, MBL1P, MC2R, MC5R, MECP2, MEF2D, METTL2B, MIR600HG, MKRN7P, MMP1, MTHFSD, MYL7, MZF1, NCR3, NECTIN1, NEUROD4, NHLH1, NOVA2, NPHP4, NR5A1,
NR6A1, NUP54, OBSCN, ONECUT1, OPRL1, OR2H1, OR3A3, OR5I1, OR7A10, OSBPL7, OTOR, OTUD4, PCDH11X, PCDHGA1, PCNX2, PDE12, PDE7B, PDX1, PDZD7, PHAF1, PKNOX1, PLSCR2, PMCHL1, PNPLA2, POLR1HASP,
PPFIA2, PPIEL, PRDM2, PREX2, PRKCG, PRKN, PROP1, PRSS53, PTPRN, QSER1, QTRT2, RABL3, RANBP3, RBMXL2, RBMY2FP, RERE, RFC1, RGS6, RHCE, RHO, RIC3, RPL18, RPL21, RPL7A, RPS12,
RPS16, RPS28, RXRB, S100A5, S1PR2, SCNN1D, SERGEF, SETD4, SGSM2, SIGLEC8, SIK2, SIRT5, SIX5, SLC22A13, SLC8A2, SNAPC4, SNIP1, SNTB2, SPAM1, SPATA6L, SSTR4, STK38, STMN3, STX6, SUPT7L,
SYT5, SZT2, TAF1C, TAOK2, TAPT1, TAS2R13, TAS2R7, TBC1D30, TBX1, TBX2, TCL6, TDRD1, TECTA, TEX13A, TLX2, TMEM59L, TNN, TNR, TONSL, TPSD1, TRAPPC10, TRD, TRIM62, TRMT1, TSKS,
TSPY1, TTLL4, TUBB7P, UBQLN3, UCP3, UPF1, WDR55, WIZ, WRNIP1, ZBTB7A, ZBTB7C, ZFP64, ZNF177, ZNF224, ZNF235, ZNF335, ZNF34, ZNF484, ZNF576, ZNF613, ZNF771, ZNF79, ZNF821, ZSCAN12, ZZEF1

Down-regulated or lower (300):
ACTR10, ADARB1, ADSL, AIP, ALDH3B1, ALKBH4, ANXA2, ANXA4, ARHGEF10, ARHGEF17, ARK2N, ASB9, ASMT, ATAD5, ATP5F1A, ATP6V1D, ATXN7L1, B4GALT1, BEST1, BLVRA, BUD31, CACNA2D1, CALM2, CAMK2G, CAPN3,
CAPZA2, CCDC51, CCDC82, CD320, CDC25C, CDKL5, CENPM, CHAD, CHM, CLDN11, CLN6, CLTB, COL1A1, COMMD4, COPS6, COQ7, CPT2, CRYGA, CTPS2, DAB1, DCTN1, DCTPP1, DDAH1, DDRGK1, DDX28,
DENND5B, DENR, DES, DGKQ, DLG1, DPH5, DRG1, DSTYK, DUS2, DUSP3, DVL2, DYRK4, EEA1, EEF1D, EIF5A2, ENTPD7, EPHB1, EPM2A, ERC2-IT1, ETFB, ETV3, EXOC3, FAIM2, FAM120C, FAM66D,
FAM76A, FIS1, FKBP3, FLJ13224, FN1, FNDC11, FOXD2, FSTL3, FUT5, FYCO1, FZD9, GBA1LP, GCC1, GDF11, GEMIN2, GFER, GNPTAB, GP6, GPSM3, GRN, GTSE1, GUCA1B, GUCY2F, H4C7, HARS1,
HEATR1, HEMK2, HESX1, HEXB, HFE, HIF1AN, HIPK3, HLA-DOA, HNF1A, HPS6, HS3ST3B1, HSPB1, HTR1A, HUWE1, HYAL3, IDI2-AS1, INCENP, INSL6, ITSN1, JPT2, KIAA0930, KIF24, KLK15, KNOP1, LAMA1,
LAMTOR2, LCAT, LILRA6, LILRB4, LILRP2, LIMK2, LLPH, LOC257152, LRRC61, LRRC8E, M6PR, MAP7D3, MBTPS2, MCF2, MEA1, MINAR1, MIP, MNX1, MOS, MRPL46, MRPL57, MRPS11, MRTFA, MTHFR, MTNR1B,
MYCNOS, NAGLU, NDUFAF5, NDUFB2, NEU2, NF2, NFU1, NIPSNAP1, NLE1, NME1, NOC4L, NOP56, NOX3, NPHS1, NSL1, NTHL1, NUBP1, NUBP2, NUCKS1, NUDT18, NUDT9, OCLM, OPRM1, OPTN, OR2F1,
OR7A17, OR7E36P, P2RX7, P3H3, PACS2, PADI4, PAK2, PALB2, PBRM1, PCDHA5, PCMT1, PCYT1B, PES1, PEX6, PFN1, PGAP2, PGAP6, PIN1P1, PKNOX2, PLIN2, POLR2D, POLR2F, PPIB, PPY2P, PRAMEF12,
PRDM11, PRKAR2A, PROS1, PRR34, PSG9, PSMB5, PSMC3IP, PSMD9, PTH, PTPRJ, PWAR5, RAB32, RBBP9, RBFA, RBM12B-AS1, RBM34, RBMS2, RCAN3, REEP4, RIN3, RNH1, RPAP1, RPL6, RPLP0, RPS3,
RPUSD2, RTCB, SAMD4A, SCIN, SEL1L, SFT2D2, SGCA, SGF29, SIL1, SLC11A2, SLC12A4, SLC25A23, SLC28A2, SLC35C1, SLC39A1, SLC66A3, SLCO2B1, SLCO5A1, SLITRK2, SMPD2, SNX11, SPAG7, SQSTM1, SSTR1, SSTR5,
SSX5, ST3GAL4, ST8SIA2, STAT3, STUB1, STX2, STX4, TBCE, TEX264, TFRC, TGFB2, THAP11, THOC5, TIMM17A, TMA7, TMEM151B, TMEM186, TMEM238L, TMEM94, TMPRSS5, TNXB, TPSG1, TRAPPC12, TRIM14, TSR3,
TUB, TUBA1B, TUBB, TUFM, TXNL4A, UBE3C, UGGT1, URB1, VAMP5, VAT1, VIPR2, VTI1B, WARS2, XPO4, XRCC6, XYLB, YIPF6, ZBTB24, ZC4H2, ZMAT5, ZNF205-AS1, ZNF208, ZNF280B, ZNF609, ZNHIT1
